Organism: Homo sapiens
Source: Harmonizome dataset CM4AI KOLF21J CRISPRi Gene Perturbation Atlas
Set type: gene perturbation
Association: gene-gene perturbation associations by differential expression of gene A following perturbation of gene B
Measurement: gene expression by RNA-seq

Increased expression (229):
ELAVL4, PCDHB6, PKP1, GPR151, SERPINE3, OSGIN1, DDN, CCNB3, ADTRP, BMP8A, SLC16A6, NDST4, TNFRSF6B, HBA2, P2RY6, TAS2R5, FOXL1, OR5P3, SLC6A1, CHRNG, AKR7L, SLC46A3, PPARG, SULT1A4, SSTR3,
KCNE4, SPINK13, GNRHR, HBZ, CRYGB, CRYGN, TAS2R19, CORO6, TSHZ1, ATP1A4, TMEM217, MS4A15, MFAP5, C12orf71, ANKRD34A, FAM221B, SUSD2, ADAMTSL5, SFTPB, F7, PTGER4, GNAT3, GYS2, SYT15B, VGLL2,
BNC1, PDC, PLCZ1, SMLR1, TNFSF8, TMEM196, IMPG1, OSTN, CNTN6, PNLIPRP2, ST6GALNAC1, SPAAR, GREP1, SMIM43, TEX13D, ODAPH, ODAD1, EIF2S3B, DEFB108B, ALDOB, USP2, LTF, DLK2, FCGR2A, ACTA1,
BBS5, CYP2F1, AMBP, NXPE1, ITK, CLDN5, IFIT2, SLC35D3, LDHAL6B, NR1I3, GPR83, LRRC73, ABHD15, CCR9, GJD3, TLR8, DMBX1, TACSTD2, ZNF630, ULBP3, LOC390937, FNDC8, TMIGD2, NUTM2D, SP100,
EPX, AMER3, IL12A, EVPLL, SLITRK1, LST1, TEKT5, TEKT1, PCDH19, EGR2, FBXL22, FAM135B, HCLS1, C2CD4A, KCNK2, PCDHGB4, ZNF132, KRTAP5-11, HP, EDN3, GSTT2B, BTNL8, ETNPPL, C2orf66, ZMYND15,
KLF2, DEFB4A, RSPH10B, ENTPD8, TMEM86B, HLA-DQA1, HGFAC, GALP, OR13G1, NKX6-2, WFDC13, HIGD1C, DEFB135, ERVV-1, RIN1, ACRBP, ADAM18, TEX29, ITGAL, BCL2A1, PNLDC1, GPHA2, SPINT4, DKK2, RBM24,
TRAM1L1, MORN5, SLC34A3, TMPRSS15, TTC36, PRH2, PADI1, CD28, GPRC5D, LYPD5, IL17C, ASCL5, PSD2, ETS1, IFNAR2, COPG2, SLC33A2, MED13, PPM1J, TM4SF18, MKX, SLC5A5, PHETA1, DNAJC28, H2BC17,
SRSF1, PRP4K, INTS6L, HECW2, P4HA1, DCDC1, KATNAL2, OR2AG2, LCT, TMEFF1, XK, ASH1L, ADAM32, FAM163A, ACRV1, PKDCC, AKAP14, NOP9, KLHL4, SFPQ, NEK11, FAM221A, STOX2, SMCO2, TSPAN18,
STAT2, CRIP3, RASEF, RIOK1, MARCHF11, SNAI1, NFYC, MDC1, CEP83, CENPE, ARFIP2, COL4A1, PNRC1, TMEM201, KLC2, CENPK, ASB18, CFAP96, MYO1F, DTNB, HTR7, TRAF3, SCAP, STIM1, ZNF529,
KBTBD12, CDV3, NCAPH2, IPO5

Decreased expression (113):
- IFI27 (interferon alpha inducible protein 27)
- CRTC2 (CREB regulated transcription coactivator 2)
- SNX21 (sorting nexin family member 21)
- WDR5B (WD repeat domain 5B)
- OVCH2 (ovochymase 2)
- SERPINF1 (serpin family F member 1)
- EIF3CL (eukaryotic translation initiation factor 3 subunit C like)
- REEP1 (receptor accessory protein 1)
- GABRR3 (gamma-aminobutyric acid type A receptor subunit rho3)
- NXPH4 (neurexophilin 4)
- HTR1E (5-hydroxytryptamine receptor 1E)
- NFE2 (nuclear factor, erythroid 2)
- APLN (apelin)
- HPX (hemopexin)
- TGFB3 (transforming growth factor beta 3)
- GABRB1 (gamma-aminobutyric acid type A receptor subunit beta1)
- PRG2 (proteoglycan 2, pro eosinophil major basic protein)
- POTEJ (POTE ankyrin domain family member J)
- RHOV (ras homolog family member V)
- DRD4 (dopamine receptor D4)
- RUMY3 (RUMY family member 3)
- IL11 (interleukin 11)
- GOLGA6L7 (golgin A6 family like 7)
- BGN (biglycan)
- TBX6 (T-box transcription factor 6)
- GBX1 (gastrulation brain homeobox 1)
- PEAK3 (PEAK family member 3)
- ABCB1 (ATP binding cassette subfamily B member 1)
- CXCL14 (C-X-C motif chemokine ligand 14)
- INHBC (inhibin subunit beta C)
- FGF23 (fibroblast growth factor 23)
- IFT70A (intraflagellar transport 70A)
- AMH (anti-Mullerian hormone)
- ACSBG2 (acyl-CoA synthetase bubblegum family member 2)
- CTRL (chymotrypsin like)
- ZNF555 (zinc finger protein 555)
- SPATA17 (spermatogenesis associated 17)
- MYO9A (myosin IXA)
- MFAP3L (microfibril associated protein 3 like)
- KIAA0319 (KIAA0319)
- RTRAF (RNA transcription, translation and transport factor)
- CYP1B1 (cytochrome P450 family 1 subfamily B member 1)
- TOM1 (target of myb1 membrane trafficking protein)
- SPTLC1 (serine palmitoyltransferase long chain base subunit 1)
- NAA30 (N-alpha-acetyltransferase 30, NatC catalytic subunit)
- DACT2 (dishevelled binding antagonist of beta catenin 2)
- RCL1 (RNA terminal phosphate cyclase like 1)
- XRCC5 (X-ray repair cross complementing 5)
- FAM184A (family with sequence similarity 184 member A)
- PLEKHH1 (pleckstrin homology, MyTH4 and FERM domain containing H1)
- PTPRT (protein tyrosine phosphatase receptor type T)
- CTTN (cortactin)
- DOCK4 (dedicator of cytokinesis 4)
- CRADD (CARD and death domain containing adaptor protein)
- CALB2 (calbindin 2)
- FAM222A (family with sequence similarity 222 member A)
- MYT1 (myelin transcription factor 1)
- IQUB (IQ motif and ubiquitin domain containing)
- ADPRHL1 (ADP-ribosylhydrolase like 1)
- HSD17B3 (hydroxysteroid 17-beta dehydrogenase 3)
- KBTBD3 (kelch repeat and BTB domain containing 3)
- ALOX5 (arachidonate 5-lipoxygenase)
- SPATC1L (spermatogenesis and centriole associated 1 like)
- MAGEL2 (MAGE family member L2)
- C17orf78 (chromosome 17 open reading frame 78)
- GNPNAT1 (glucosamine-phosphate N-acetyltransferase 1)
- H2BC12 (H2B clustered histone 12)
- CLVS1 (clavesin 1)
- WIPF1 (WAS/WASL interacting protein family member 1)
- ALKBH3 (alkB homolog 3, alpha-ketoglutarate dependent dioxygenase)
- TBL1XR1 (TBL1X/Y related 1)
- ZSCAN26 (zinc finger and SCAN domain containing 26)
- SFT2D3 (SFT2 domain containing 3)
- PPP4R1 (protein phosphatase 4 regulatory subunit 1)
- GSTK1 (glutathione S-transferase kappa 1)
- TRO (trophinin)
- DIPK1B (divergent protein kinase domain 1B)
- CXorf38 (chromosome X open reading frame 38)
- TGFB2 (transforming growth factor beta 2)
- ZNF114 (zinc finger protein 114)
- CHCHD7 (coiled-coil-helix-coiled-coil-helix domain containing 7)
- ADAMTSL1 (ADAMTS like 1)
- NUTM2E (NUT family member 2E)
- SYNM (synemin)
- AKAP5 (A-kinase anchoring protein 5)
- ELP4 (elongator acetyltransferase complex subunit 4)
- SH3GLB2 (SH3 domain containing GRB2 like, endophilin B2)
- CCDC177 (coiled-coil domain containing 177)
- ZNF785 (zinc finger protein 785)
- PDHX (pyruvate dehydrogenase complex component X)
- CFAP298 (cilia and flagella associated protein 298)
- PPIL3 (peptidylprolyl isomerase like 3)
- RAD23A (RAD23 nucleotide excision repair protein A)
- LDB1 (LIM domain binding 1)
- DARS1 (aspartyl-tRNA synthetase 1)
- RPL23A (ribosomal protein L23a)
- TBP (TATA-box binding protein)
- PICALM (phosphatidylinositol binding clathrin assembly protein)
- IL1RAPL2 (interleukin 1 receptor accessory protein like 2)
- IST1 (IST1 factor associated with ESCRT-III)
- EEF1A1 (eukaryotic translation elongation factor 1 alpha 1)
- TMEM108 (transmembrane protein 108)
- MRS2 (magnesium transporter MRS2)
- FSTL5 (follistatin like 5)
- BCL2 (BCL2 apoptosis regulator)
- PEDS1 (plasmanylethanolamine desaturase 1)
- SEC22A (SEC22 homolog A, vesicle trafficking protein)
- PHTF1 (putative homeodomain transcription factor 1)
- MCTS1 (MCTS1 re-initiation and release factor)
- DNAI4 (dynein axonemal intermediate chain 4)
- ZNF674 (zinc finger protein 674)
- PSMD6 (proteasome 26S subunit, non-ATPase 6)
- CD47 (CD47 molecule)

Set: RAPH1
Ras association (RalGDS/AF-6) and pleckstrin homology domains 1.  (NCBI Entrez Gene Database, 65059)
